Gene set: GSE202434,GSE202438 9 V 1 TALAZOPARIB HUMAN
Species: Homo sapiens
Database: Enrichr library RummaGEO DrugPerturbations 2025
Study: GSE202434, GSE202438
Set type: genes differentially expressed after treatment with a drug or compound
Resource: https://rummageo.com/

Up-regulated or higher (515):
ABCC4, ABHD2, ABLIM1, ABR, ACAA2, ACOT12, ACTR8, ADAM17, ADGRG6, ADM, ADORA2B, AFAP1L2, AFG1L, AIFM1, ANAPC16, ANAPC7, ANKLE2, ANKRD33B, ANTXR1, ANXA2, ANXA4, ANXA7, APLP1, APOOL, ARHGEF3,
ARHGEF39, ARHGEF6, ARL3, ARL4C, ARL6, ARRB1, ARSJ, ASCC1, ASXL1, ATG4A, ATP5F1A, ATP5MG, ATP5MK, ATP6V0E1, ATP8B1, ATP8B2, ATP8B3, ATP9B, ATXN1, B3GNT5, B3GNT7, B4GALNT4, BAIAP2L1, BCL10, BEND6,
BHLHE41, BIRC7, BMERB1, BMP5, BMP6, BMPR1A, BPGM, BTAF1, BUB1B, BUB3, C1orf52, CACNA1G, CACNG4, CALCOCO2, CAPN12, CCDC107, CCL2, CCN2, CCN5, CCNL2, CCT5, CD164, CD44, CD59, CD83,
CD99L2, CDC42SE2, CDC7, CDH2, CDK19, CDKN2AIP, CENPX, CEP85, CERS2, CFAP418, CHRNA5, CHST15, CIB2, CITED4, CLTA, CLVS2, CMBL, CNDP2, COL11A1, CORO1C, CORO6, COX7A2, CRABP2, CRYZ, CSNK2A2,
CTBS, CTPS1, CTSB, CYB5B, CYFIP1, CYP26B1, DDAH1, DDX50, DENND3, DENND5A, DEPDC7, DGKD, DHCR24, DHX32, DIRAS1, DKK1, DKK3, DNA2, DNAJB2, DNAJC9, DNMBP, DRD1, DTNBP1, DUSP12, DYRK1B,
ECEL1, ECHDC1, EEIG1, EEPD1, EI24, EID1, EID2B, EIF3B, ELFN1, ELL2, EMB, EML1, EML4, ENOX2, EPB41L4B, EPDR1, ERGIC1, ERLIN1, ETS2, EXOSC1, F2R, F2RL1, FAABTP, FAM120B, FAM199X,
FANCI, FANK1, FBXO10, FBXO17, FBXO22, FBXO27, FBXO44, FHL2, FKBP1A, FKBP1B, FOXC2, FUNDC2, FUOM, GALNT2, GALP, GCNT2, GLCCI1, GLYAT, GNA12, GNB5, GNG10, GNG5, GNPTAB, GOLGA8A, GOLGA8B,
GPATCH1, GRK3, GSTO1, GTF2H5, GTF3C6, HAP1, HAS3, HDAC1, HDAC8, HENMT1, HIF1AN, HIVEP2, HMG20A, HMGA2, HMGB3, HMOX1, HNRNPH2, HNRNPL, HOXB5, HOXB6, HOXC9, HS2ST1, HSD17B14, HSPA8, ICAM1,
ICOSLG, IDE, IGF2BP1, IGFBP7, IL17RB, IL27RA, IRAK2, ISCU, ITGB5, JAK1, JAM3, JCAD, JUN, KATNAL2, KCNMA1, KIAA0319L, KIF20B, KIF23, KIF3C, KIF4A, KLHL27, LAGE3, LAMP2, LANCL2, LIPG,
LOC102724652, LPCAT1, LRFN5, LRRC8B, LTBP1, LUZP1, LXN, LYST, MAGT1, MALSU1, MAML3, MAP3K10, MAP3K20, MARCHF6, MAT2A, MCOLN2, MCTP1, MCTS1, MED13L, MED29, MELK, MEX3A, MICB, MLF1, MMP7,
MOCS2, MRPL20, MTA3, MTCH2, MTG1, MTMR1, MYO6, MYPN, NABP1, NAP1L4, NAT8, NBPF1, NDST2, NDUFS5, NELFCD, NEMP1, NES, NETO2, NFATC1, NFKBIA, NHLRC2, NIPA1, NIT2, NKAIN2, NKAP,
NONO, NPBWR1, NPTN, NT5DC3, NUP107, NUP98, NXT2, OAZ2, OCRL, ONECUT3, OSTM1, P3H2, PADI2, PAF1, PANX1, PARD6B, PARK7, PARP16, PCBD1, PDCD2, PDE8A, PDZD11, PERP, PGAM4, PGRMC1,
PHF21B, PHLDA1, PIGO, PIK3CB, PITPNC1, PLAC8, PLAU, PLP2, PLPP3, PNRC2, POLR1E, PON2, PPCS, PPIA, PPIC, PPP3CA, PRAME, PRC1, PRKAA2, PRKACB, PRPF38A, PRPS1L1, PRR13, PRTG, PSAT1,
PSMA1, PSMD10, PSMD13, PTGR3, PTPN3, QPRT, RAB10, RAB11A, RAB31, RAB34, RAP2C, RASL11A, RBFA, RBM24, RBM3, RBMX2, RBPMS2, RER1, RFLNB, RGS10, RHPN2, RIMKLA, RIPOR3, ROBO1, RPA3,
RPL27A, RTTN, RYR1, S100A6, S100PBP, SBF2, SDC4, SDK1, SEC14L1, SEPTIN6, SERINC1, SERPINE1, SFTPA2, SH3BP4, SH3PXD2B, SHC1, SHTN1, SIAE, SIN3A, SIRT2, SKA1, SLC25A14, SLC26A2, SLC29A1, SLC35F2,
SLC35G1, SLC37A3, SLC4A7, SLC66A3, SLC6A6, SLFN13, SLN, SMAD2, SMAD3, SMAP1, SMC1A, SMIM14, SMIM3, SMPD2, SNAP91, SNF8, SNRNP40, SNUPN, SNX9, SOCS2, SOCS6, SORL1, SPDL1, SPSB1, SQOR,
SRC, SRSF2, SSH1, ST20-MTHFS, STAT3, STAT5A, STAT5B, STIP1, STK32B, STT3A, STXBP5, SYNM, TAF4B, TAF9, TAFAZZIN, TBC1D15, TBC1D20, TBC1D8, TBCB, TBPL1, TBX3, TCEAL1, TDRP, TFF3, TGIF1,
THSD4, THSD7A, TIMM10B, TIPE3, TM2D3, TM4SF1, TM4SF18, TMEM218, TMEM26, TMEM41B, TMEM9B, TNFRSF11A, TNFRSF1B, TNNT1, TOMM5, TP53BP1, TPCN1, TPM1, TPM2, TRIB1, TRIM59, TRIM6-TRIM34, TRIM66, TRIO, TRMT2B,
TRNAU1AP, TRNP1, TRO, TRPC1, TRPV2, TSPAN13, TSPAN15, TSPAN5, TSPYL1, TTC28, TUBA1A, TUT4, TWNK, TXNL4A, TYMS, UBAP2, UBE2A, UBE2R2, UBE2Z, UNG, UPF3B, USP3, UTP14A, VAMP7, VAX1,
VCL, VCP, VDAC1, VPS26C, VPS8, VRK2, WASF1, WDCP, WDR27, WDR76, WEE1, WSB2, WWC3, WWTR1, YWHAE, YWHAG, YWHAQ, ZBTB5, ZDHHC17, ZDHHC4, ZDHHC6, ZFAND5, ZFYVE19, ZNF117, ZNF212,
ZNF215, ZNF229, ZNF236, ZNF239, ZNF365, ZNF43, ZNF486, ZNF518B, ZNF527, ZNF532, ZNF546, ZNF570, ZNF780B, ZNHIT6, ZPR1

Down-regulated or lower (689):
AATF ABHD16A ACOT8 ACSL5 ACSS2 ACTRT3 ADAM15 ADAM9 ADAMTS1 ADAR ADGRF4 ADH1C ADI1 ADIPOR1 ADM2 AIDA AJUBA AKR1B1 AKT3 ALCAM ALDH1A3 ALDH1L2 ALDH2 ALDH3B1 ALOX5
ALPP AMIGO2 AMTN ANKRD10 ANO1 ANXA6 ANXA8L1 AP1S2 AP3D1 APEX1 APOBEC3C APOL3 ARAP3 ARFGEF2 ARHGAP21 ARHGAP23 ARHGEF19 ARHGEF2 ARHGEF7 ARID4A ARL2BP ARRDC4 ASNS ASS1 ATF4
ATG2B ATL1 ATP1A4 ATP6V1B2 AURKA AVPI1 B3GALNT1 BACE2 BAMBI BCAR3 BCAT1 BCL2L1 BCR BIN3 BLCAP BLVRB BMP4 BORA BPI BTN3A1 BTN3A2 C1orf56 C6orf47 CADM4 CADPS
CALD1 CALU CAMK2N1 CAPN2 CARMIL1 CARS2 CASK CAVIN2 CAVIN3 CBR1 CCAR2 CCDC112 CCDC69 CCDC71L CCDC88C CCDC9B CCNB1IP1 CCNG1 CCNY CD55 CDC42BPB CDC42EP3 CDC6 CDCA2 CDKN1B
CDKN3 CEBPB CEP41 CEP57 CES2 CFAP73 CFB CGREF1 CHAC1 CHMP4B CHMP7 CIRBP CIZ1 CKAP4 CLDN1 CLIC1 CLMP CLN8 CLSTN3 CMTR1 CNTN3 COG3 COPA COTL1 CPNE1
CPPED1 CREG1 CRTAP CTDSPL CTNNBL1 CTSL CUL4A CYB5R3 CYBRD1 CYTH3 DAAM1 DAPP1 DCAF11 DCAF5 DCBLD2 DDIT3 DDIT4 DDIT4L DDRGK1 DDX24 DDX27 DDX39B DDX52 DDX60L DEF6
DGLUCY DIDO1 DLC1 DLG1 DLST DMKN DMTN DNAJA2 DNAJA4 DNAJC3 DNER DNMT3B DOCK5 DONSON DPF3 DPYD DPYSL3 DUSP10 DUSP6 EDIL3 EEIG2 EFNB1 EFNB2 EHD3 EHMT2
EIF2AK2 EIF2AK4 EIF2D EIF3C EIF3L EIF4EBP1 EIF4H ELP3 EMP1 ENPP4 EPAS1 EPCAM EPHA4 ERCC3 ERH ERI1 ERN1 ERP27 ESRP1 ETHE1 EZR F3 FAM107B FAM120A FBLIM1
FBXL3 FBXO41 FBXO7 FDFT1 FDPS FDXR FERMT1 FGF1 FKBP11 FKBP4 FLII FLNC FLOT1 FNTA FOXC1 FOXM1 FOXN3 FOXO1 FSTL1 FUCA2 FUT8 FYN FZD1 FZD4 FZD5
FZR1 GAB2 GART GATA6 GBP1 GBP2 GBP4 GDA GDF15 GFPT1 GFPT2 GLUL GMPR2 GNAS GNG2 GOLGA7 GOLGA8B GORASP2 GOT2 GPR180 GPRC5B GPT2 GRAMD1B GRHL2 GSAP
GSK3B GTPBP1 H1-0 H3-3B HDGF HEBP1 HERPUD1 HIF1A HLA-A HLA-B HLA-DMA HLA-DRB1 HLA-DRB3 HLA-E HLA-F HNRNPUL1 HNRNPUL2 HOOK2 HRNR HS3ST1 HS6ST1 HSD11B1 HTRA1 ID2 IDI1
IFI35 IFI44 IFI6 IFIT1 IFIT2 IFIT3 IFIT5 IGFBP3 IGFBP4 IGFBP6 IL20RA IL7R ILRUN IMPDH2 INAVA ING1 INPP1 INPP4B IRS2 ITGA6 ITGB6 ITGBL1 ITM2B ITPK1 IVL
KATNB1 KCNG1 KCTD9 KDELR1 KHDRBS3 KIAA0930 KIF13B KLF3 KLF5 KRT6A KRT80 KRT81 LAMC2 LAMP1 LAP3 LAPTM5 LARP1 LASP1 LBR LBX1 LETM2 LGALS9C LIMCH1 LMO4 LMO7
LONP1 LOX LPAR1 LRATD2 LRRC41 LRRC61 LRRC8A LRRK1 LY6K MACC1 MAF1 MANF MAP3K3 MAP4K4 MAPK13 MARK3 MAX MBIP MBOAT2 MCFD2 MCL1 MDFIC MDK METRNL MGLL
MGST1 MLF2 MLPH MMP28 MPRIP MPZL2 MROH6 MRPL52 MSL3B MTAP MTARC2 MTSS2 MX2 MYORG MZT1 NAA30 NAPSA NCAPD2 NCOA6 NECTIN3 NHERF1 NHS NIPAL1 NLRC5 NOB1
NOP53 NPC2 NQO1 NR1H3 NR2F2 NRIP1 NRP2 NT5C3A NUAK1 OAF OAS1 OGFOD1 OSBPL3 OSBPL6 OTUD1 OXA1L PACSIN2 PALLD PALM PALM2AKAP2 PARP1 PARP12 PARP9 PARVA PBX1
PBX2 PCID2 PCK2 PCM1 PDE4DIP PDGFC PDHA1 PDIA6 PDLIM2 PDLIM5 PECAM1 PFKM PHB2 PHETA2 PHGDH PHLDA3 PHLDB2 PIK3AP1 PIP4K2A PIP4K2B PIWIL1 PLAAT3 PLAAT4 PLAT PLBD1
PLCD1 PLCD3 PLCG2 PLEK2 PLEKHA2 PLEKHA7 PLK2 PLPP6 PLSCR1 PLXNA2 PMP22 PNKD POLA1 POMK PORCN PPDPF PPP1R15A PPP1R37 PPP1R9A PPP2R2A PPT2 PPY PRDM8 PRDX2 PRDX5
PRICKLE1 PRKCH PRMT5 PRNP PSMB8 PSMB9 PSME2 PSME3IP1 PTGES PTK6 PTPRU PTTG1IP PTX3 QDPR QSOX1 R3HCC1 RAB5IF RAC2 RAI14 RALY RANGRF RAPGEF3 RASSF1 RBFOX2 RBM17
RBM26 RBM47 RCBTB1 RCN1 RDH11 RFLNA RGS3 RHOBTB2 RHOD RIGI RIMKLB RIN2 RNASE7 RND3 RNF144A RNF31 RNF5 RPL13A RPL18 RPL18A RPL23A RPL3 RPL36 RPL37A RPN2
RPRD1B RPS11 RPS27L RPS6KA2 RRP7A RTCB RWDD2B S100A4 S100P SACK1D SAE1 SAMD9 SAMHD1 SARAF SARS1 SCG2 SCGB3A1 SCML1 SCNN1A SEC14L2 SEC14L3 SEC31A SECTM1 SEL1L SELENOP
SELL SEPHS1 SEPHS2 SERINC2 SERP1 SERPINA1 SERPINB9 SERPINE2 SESTD1 SETD3 SH3KBP1 SHFL SHMT2 SIX1 SLC20A1 SLC20A2 SLC25A37 SLC2A1 SLC2A10 SLC33A1 SLC38A1 SLC3A2 SLC41A1 SLC43A3 SLC44A1
SLC44A2 SLC45A3 SLC48A1 SLC7A3 SLC7A7 SLC8A1 SLCO1B1 SLFN5 SMARCA4 SMARCD2 SMURF2 SNAI2 SNAP29 SND1 SNTA1 SP100 SPINT1 SPNS1 SPRR2A SPRY2 SPSB3 SPTBN2 SRFBP1 ST14 ST3GAL1
STAM STARD10 STAU1 STK24 STS STX16 STYK1 SUMO2 SUPT16H SUPT20H SYNGAP1 SYNJ2BP TAB3 TACC1 TAGLN TC2N TCF19 TCF20 TCN1 TCN2 TEAD4 TENT5A TFPT TGFA TGFBR3
THRA TIMP2 TLK2 TM9SF1 TM9SF2 TMBIM6 TMC6 TMCC3 TMED10 TMEM139 TMEM168 TMEM192 TMEM71 TNFRSF10B TNFRSF11B TNFSF10 TNFSF9 TNIK TNIP1 TNKS TOGARAM1 TOMM34 TPD52L2 TPI1 TPM4
TPP2 TRAP1 TRAPPC10 TRIB3 TRIM14 TRIM22 TRIM25 TRIM26 TRIM35 TRIM38 TRIM40 TRIP6 TRPC4AP TSC22D1 TSPAN1 TSPAN9 TSTD1 TTLL12 TUBA4A TXLNG TXNIP UBAC2 UGT1A10 UHRF2 UPK3B
UQCC3 USP18 USP25 USP32 VAMP5 VASP VDAC3 VEGFC VGLL1 WFDC2 WNT11 WRN WSCD2 WWC1 XAF1 XBP1 XPO7 YBX3 YTHDF1 ZBTB12 ZCCHC24 ZFP36L1 ZFP64 ZMAT3 ZMYND8
ZNF174 ZNF185 ZNF274 ZNF419 ZNF426 ZNF432 ZNF473 ZNF488 ZNF496 ZNF549 ZNF772 ZNF83 ZNF853 ZNFX1
